Organism: Homo sapiens
Source: KnockTF
Method: differential expression after knockdown or knockout of a transcription factor or cofactor; direction is not given

Most changed genes, in the source's order (500):
VCAN, SIGLEC12, CACNA2D1, APOB, HOPX, SLC10A2, SLC5A12, RBP2, CEACAM18, STK32A, KRTAP3-1, ZNF280A, AMOTL1, CIROZ, HCN4, AQP8, MS4A10, CYP2C19, ULBP1, PSD2, PTPRO, SLC7A9, PHYHIPL, KRT42P, MEIS2,
APOA1, CEACAM8, COL12A1, GALNT14, VNN2, GPR176, NKAIN3, APOA4, CPO, SLC45A1, SNORA11, CUBN, SULT2A1, PYY, MT1H, CYP3A4, ENAM, GRID2, FAM163B, LRRN4CL, KCNJ5, BICC1, MGC27382, GC, VNN3P,
ADAMTSL1, SERPINA3, SNORA28, KIF26A, MME, MUC7, ADH4, PLA2G2F, GABRB2, ABCC8, MAP6, APOA5, CD36, CLCN1, MAN1C1, APOBEC4, LAX1, TFEC, UBQLNL, SCARNA9, CDH15, GFAP, SLC14A2, HPN, CPA2,
AFP, ANTXR1, SPINK2, TM6SF1, COL4A5, CHGA, AQP10, SLC5A4, SFRP5, RHOH, CBY3, FAM184A, TCP10L2, CDC42EP2, FOLH1B, PDGFD, SH2D7, TEKT3, SLC47A1, NAPSB, DSCR9, MIR659, IL1RAPL1, CPA4, CLCNKA,
CPS1, NLRP6, GCG, STARD8, RBP1, SLC13A1, SPMIP3, RGPD6, SNORA20, SLC26A4, GIMAP1, XKR5, FGF20, TUB, TPH1, LAYN, MIR3649, EID3, GJB6, PCDH9, C3P1, AVP, SUSD2, UGT1A4, INSM1,
PTH2R, MTUS2, L3MBTL4, P2RY4, GPR27, PRKCB, TPTE2P1, TCF4, GPR15LG, AKR1C1, CFAP276, CFAP141, FCRL3, NT5C1B, CHST10, FAP, HECW2, TRAM1L1, AGXT2, CCDC152, BHMT, TIMD4, GTF2IRD2P1, MBOAT4, NR2E3,
GRAP, RHBDL3, CD226, PRAM1, EXOC3L2, CASS4, SMC1B, CYP2C9, MAF, EPHA8, TBPL2, CLEC4GP1, FOXE1, ENPEP, CSTA, GNRH2, NOS2, TRIM67, AKR1C4, HLA-DRA, CYP3A7, SLC26A3, INHBB, FAM194C, UBD,
PNLDC1, BCAT1, CCDC33, TSHZ2, ALAS2, KLK5, ANKRD36BP2, NBPF7P, ANO4, KLHL14, ADAMTS6, CREB3L3, POLN, FOSB, XRCC4, CCL2, VTN, TGFB2, CD52, BRDT, SPAG17, HRNR, CFH, MIXL1, KCNK3,
ASTL, TMEM169, TLR10, CEP170P1, SLC45A2, BMP6, AIF1, FILIP1, EPHA7, RAET1K, ZNF890P, PXDNL, RUNX1T1, PRKACG, NUDT9P1, PNLIPRP1, MYBPC3, MS4A15, A2M, KLRC1, AMDHD1, SLC5A8, ABCA17P, CDYL2, CCR7,
MYCBPAP, ONECUT2, RYR1, ATP1A3, CEACAM20, TTLL9, BCRP2, GPR173, RPA4, CLIC2, ANKRD1, MS4A12, RTN1, PNLIPRP2, SYT1, SLC37A2, GPR132, KCTD12, GRIP2, CEACAM7, LRRC4, SPARC, PRKD1, GPR65, TNS1,
SCGN, MYO3A, SLC18A1, SCUBE2, MPP1, B4GALNT2, OTX1, SEMA3E, FLG, WNT10A, SLC2A2, PCSK1, RNF148, AQP7P1, NEUROG3, GDPD4, MORN3, NPTX1, C17orf78, LYPD1, SORCS2, GRIK4, ZNF682, GJA3, GSTA2,
MUC6, FEV, GRM8, MIR608, CALCA, SCN4B, LRFN1, NALF2, ANXA10, NCCRP1, SH2D6, TPSG1, SLC6A19, ANKRD33B, TM4SF4, ITGAM, COL28A1, DNAJC12, HOMER2, FAM131B, TEX11, SV2B, ALPL, CATSPER4, ZYG11A,
MIR3671, ABCA4, MIR553, NBPF6, AKNAD1, EMBP1, CAPN13, KCNK12, KIF5C, FAM171B, UCN2, MIR425, MSX1, CPZ, ATOH1, NPY2R, HSP90AA6P, CTNND2, ANKRD31, SNORA47, SPINK14, ZNF300P1, KIF4B, HAVCR2, SYCP2L,
RNF182, DRC5, GSTM2P1, CLDN20, PDE1C, AEBP1, NCF1B, PAX4, BNC2, PRRX2, OLAH, FAM25G, LDB3, CEND1, SNORA23, PAX6, SLC2A3, TAS2R43, ARHGAP9, LRRIQ1, SVOP, NPAS3, PROX2, ASPG, OR1F1,
HPR, TUBB3, BHLHA9, HES7, NTN1, SLC5A10, HLF, RNF126P1, MPO, TTYH2, DNAI2, KIF19, CD300LD, ALPK2, OR7D2, CHST8, CD22, IZUMO1, NLRP7, CHGB, GGTLC1, SALL4, FAM9C, GPR34, RHOXF1,
GAB3, VNN1, CLCA1, HEPACAM2, RGS22, SNORA31, FBXW10, SLC16A2, SLC8A1, ZMYND10, CHRNA7, SLC28A2, MT1G, TMTC1, ADAM21, HHIPL1, TBC1D3G, BAAT, GRAMD1B, UNC5D, C1orf105, SEMA3G, PLEKHG4B, PCDHB2, SLC22A16,
NPFFR1, PRICKLE1, F7, IL27, ZG16, ATP1B2, OXT, VSIG1, TMEM154, OTC, L1CAM, SLC6A3, ST6GALNAC3, ATP8B2, SNORD20, FREY1, KRABD2, FBLN1, LEF1, FGL2, SERPINA4, CARD9, HEYL, TP63, ASPNAT,
ABCC4, DRD1, PLA2G2A, MMP23B, MYCNOS, ARHGEF33, ST6GAL2, TERC, CORIN, UGT2B10, PCDHGB8P, PAMR1, CCDC89, TECTA, IL23A, OTOA, MYL11, SSTR2, ZACN, LGALS7, SPIB, TUBA8, ASAH2, AASS, ABCC2,
SNORD117, RASL10B, PCLO, SIRPA, ABCG8, KCNJ3, TMEM156, TDRD6, TRPA1, XPNPEP2, SELL, CDHR4, TMPRSS7, UGT2B11, SLC22A7, OBP2B, ESR2, SPACA3, CD300C, IL40, LY6G6C, PDE10A, SLC34A2, MUC16, ACMSD,
FAM66B, MRO, RBP3, USH1G, CBS, TGFB3, SERPINC1, HHIPL2, FER1L5, SYCP3, PLA2G1B, SLC6A16, PCDH19, REEP1, FABP2, CYP1A1, NEXN, C14orf180, IL17REL, PCSK1N, TRPV6, RECK, SLC5A11, FZD2, CRLF1

Perturbed factor: SATB2 (DataSet_03_406)
